# LJP006 MCF7 3H-BI-2536-10

Organism: Homo sapiens
Source: Enrichr library LINCS L1000 Chem Pert
Set type: genes differentially expressed after treatment with a drug or compound
Resource: https://clue.io/

Up-regulated or higher (70):
- CD99 (CD99 molecule (Xg blood group))
- SRC (SRC proto-oncogene, non-receptor tyrosine kinase)
- HSPA1A (heat shock protein family A (Hsp70) member 1A)
- FLNA (filamin A)
- JUN (Jun proto-oncogene, AP-1 transcription factor subunit)
- ID2 (inhibitor of DNA binding 2)
- PRKAR2B (protein kinase cAMP-dependent type II regulatory subunit beta)
- FLRT2 (fibronectin leucine rich transmembrane protein 2)
- PROS1 (protein S)
- ALDOC (aldolase, fructose-bisphosphate C)
- MCAM (melanoma cell adhesion molecule)
- INSIG1 (insulin induced gene 1)
- SRPX (sushi repeat containing protein X-linked)
- STOM (stomatin)
- ALDH1A3 (aldehyde dehydrogenase 1 family member A3)
- TPD52L1 (TPD52 like 1)
- ATF3 (activating transcription factor 3)
- CEBPA (CCAAT enhancer binding protein alpha)
- MT1M (metallothionein 1M)
- SERPINA3 (serpin family A member 3)
- NEFH (neurofilament heavy chain)
- RGS2 (regulator of G protein signaling 2)
- NT5E (5'-nucleotidase ecto)
- CDKN1C (cyclin dependent kinase inhibitor 1C)
- PIEZO1 (piezo type mechanosensitive ion channel component 1 (Er blood group))
- PTGS1 (prostaglandin-endoperoxide synthase 1)
- STXBP1 (syntaxin binding protein 1)
- GZMA (granzyme A)
- SOX9 (SRY-box transcription factor 9)
- PLA2G2A (phospholipase A2 group IIA)
- GSTM3 (glutathione S-transferase mu 3)
- NR4A1 (nuclear receptor subfamily 4 group A member 1)
- H2BC8 (H2B clustered histone 8)
- SIK1 (salt inducible kinase 1)
- DDIT4 (DNA damage inducible transcript 4)
- HLA-DPB1 (major histocompatibility complex, class II, DP beta 1)
- CAV1 (caveolin 1)
- GADD45A (growth arrest and DNA damage inducible alpha)
- ITM2A (integral membrane protein 2A)
- NAT1 (N-acetyltransferase 1)
- HPSE (heparanase)
- DNAJB1 (DnaJ heat shock protein family (Hsp40) member B1)
- NR4A2 (nuclear receptor subfamily 4 group A member 2)
- PLAU (plasminogen activator, urokinase)
- SPOCK1 (SPARC (osteonectin), cwcv and kazal like domains proteoglycan 1)
- VCL (vinculin)
- LGALS1 (galectin 1)
- JCHAIN (joining chain of multimeric IgA and IgM)
- MYO1B (myosin IB)
- FABP1 (fatty acid binding protein 1)
- SAT1 (spermidine/spermine N1-acetyltransferase 1)
- MLF1 (myeloid leukemia factor 1)
- HMG20B (high mobility group 20B)
- CTH (cystathionine gamma-lyase)
- FOSB (FosB proto-oncogene, AP-1 transcription factor subunit)
- TIPARP (TCDD inducible poly(ADP-ribose) polymerase)
- SMTN (smoothelin)
- CHI3L1 (chitinase 3 like 1)
- CD69 (CD69 molecule)
- NELL2 (neural EGFL like 2)
- RHOB (ras homolog family member B)
- H1-2 (H1.2 linker histone, cluster member)
- GZMK (granzyme K)
- STEAP1 (STEAP family member 1)
- GADD45B (growth arrest and DNA damage inducible beta)
- AZGP1 (alpha-2-glycoprotein 1, zinc-binding)
- H2BC21 (H2B clustered histone 21)
- CRISPLD2 (cysteine rich secretory protein LCCL domain containing 2)
- ARG2 (arginase 2)
- HLA-DQA1 (major histocompatibility complex, class II, DQ alpha 1)

Down-regulated or lower (51):
- RAB25 (RAB25, member RAS oncogene family)
- TNS3 (tensin 3)
- CDC25A (cell division cycle 25A)
- RRS1 (regulator of ribosome synthesis 1)
- SLPI (secretory leukocyte peptidase inhibitor)
- HOXA10 (homeobox A10)
- TOR1A (torsin family 1 member A)
- HOPX (HOP homeobox)
- TSKU (tsukushi, small leucine rich proteoglycan)
- TMEM243 (transmembrane protein 243)
- S100A8 (S100 calcium binding protein A8)
- TASOR2 (transcription activation suppressor family member 2)
- USP1 (ubiquitin specific peptidase 1)
- RBM34 (RNA binding motif protein 34)
- SCGB2A1 (secretoglobin family 2A member 1)
- QKI (QKI, KH domain containing RNA binding)
- ZBED5 (zinc finger BED-type containing 5)
- SUV39H1 (SUV39H1 histone lysine methyltransferase)
- GNAI1 (G protein subunit alpha i1)
- LIMCH1 (LIM and calponin homology domains 1)
- ZNF652 (zinc finger protein 652)
- DUSP4 (dual specificity phosphatase 4)
- SPP1 (secreted phosphoprotein 1)
- RPP38 (ribonuclease P/MRP subunit p38)
- KRT7 (keratin 7)
- TACC2 (transforming acidic coiled-coil containing protein 2)
- EMX2 (empty spiracles homeobox 2)
- ZHX2 (zinc fingers and homeoboxes 2)
- ELANE (elastase, neutrophil expressed)
- LMO4 (LIM domain only 4)
- RND3 (Rho family GTPase 3)
- CXADR (CXADR cell adhesion molecule)
- PODXL (podocalyxin like)
- ENPP2 (ectonucleotide pyrophosphatase/phosphodiesterase 2)
- RNF6 (ring finger protein 6)
- TACSTD2 (tumor associated calcium signal transducer 2)
- TCF4 (transcription factor 4)
- RFTN1 (raftlin, lipid raft linker 1)
- LYN (LYN proto-oncogene, Src family tyrosine kinase)
- SPINK1 (serine peptidase inhibitor Kazal type 1)
- RRAGD (Ras related GTP binding D)
- NR3C1 (nuclear receptor subfamily 3 group C member 1)
- IGF2BP3 (insulin like growth factor 2 mRNA binding protein 3)
- RNASE2 (ribonuclease A family member 2)
- CHD7 (chromodomain helicase DNA binding protein 7)
- MARCKS (myristoylated alanine rich protein kinase C substrate)
- CHMP6 (charged multivesicular body protein 6)
- CCNF (cyclin F)
- LRRC8D (leucine rich repeat containing 8 VRAC subunit D)
- PLAGL2 (PLAG1 like zinc finger 2)
- BCL11A (BCL11 transcription factor A)
